Silenced gene: EDRF1
Species: Homo sapiens
Database: CM4AI KOLF21J CRISPRi Gene Perturbation Atlas, Harmonizome

Up-regulated genes (319):
GABRA1, TBC1D2, FLI1, TMEM275, GDPD3, CHST5, FST, ATP1B2, ARHGAP25, UCP3, C11orf87, TRAPPC3L, ZNF467, ACVR1, RETSAT, SIGLEC11, PIRT, GGACT, LRRC72, QPCT, EGR2, NEMP1, CAPSL, TCEA3, FAM90A12,
KCNN4, MTHFD2L, SHROOM2, SMIM35, PLA2G12B, MINDY4B, FADS2, DENND1B, TMEM71, DLK2, OR8H1, FPR2, SYNPO2L, ASB11, RAX, SEZ6L2, PARP10, HSD3B2, OTOR, PCDHA13, ATOH8, AGR2, MAPKBP1, RNF113B, ADH1C,
NAB2, CMPK2, PRG2, KY, ZFX, LOX, PCDHB9, BTG4, KCNJ16, CFAP206, CORO1B, TMPPE, SHE, HSPA8, CLEC4D, CDCA7, GRIN3A, RAET1G, CYSLTR1, CYP2W1, GJD4, LSMEM1, LRRC74B, CFAP99, TSGA13,
MS4A7, MAGED4, RITA1, C9orf152, EXOSC2, SLC22A9, FKBP6, PRAM1, GP1BB, IFI35, LEMD1, DHX9, RBCK1, OTOA, MYH7B, PRSS27, CPN2, FOLR1, FAM120AOS, CMTM5, CPHXL2, ARR3, TMEM218, MTF2, NPIPA7,
FKBP1C, RANBP6, MANSC4, LMX1A, SPDEF, ZNF544, ISLR2, MST1, CEP250, GOLGA8R, LRATD1, DNAJB14, DLG5, SLC35G5, ITIH6, ACO2, ORM1, CHADL, PPDPFL, SRL, LMO1, CDKL5, RUNX3, OR51A7, CYP2A6,
VAV1, HINT3, CT55, ZNF443, CLEC12A, BNIP5, OSR1, SP140, FAM184A, NYAP2, BCDIN3D, CARNS1, SLC10A3, GPRC5A, ABCA9, DGKQ, ANXA8, RNF122, CLEC18B, NANOGNB, PADI6, TEX19, HLA-G, GNAT1, KCNMB1,
GARIN6, SPATA46, GAS2, THAP5, NOTCH2NLA, KLHL33, CABLES1, HSD17B8, UGT2B4, C1QL2, OTOF, ERICH4, SPATA22, TM4SF20, TEX13A, PNPLA1, CFAP47, C9orf57, GYS1, ATP6V0A2, CLEC6A, NPIPB8, MYOZ2, DCLK1, WDR87,
WDR26, UMAD1, NAIP, SLC52A1, CERS3, ABCB11, LRTM3, BANK1, GRAP2, MRPL52, PRDM12, PNMA6F, TMEM94, CD38, IFIT1B, ADGRF5, ZNF841, GLIS2, KCNS1, PLVAP, REL, TMEM50A, PLA2G6, GOLGA6C, CRISP1,
SPOCK2, NPHS2, RHCG, CIMIP4, MMP20, PAX3, ROGDI, GBP4, DNAI7, SCG2, ODF1, TWIST1, CTXN2, CTSS, BMP1, IRAG2, ZNF41, UBA7, POLR2H, PCDHGA7, TNFRSF14, TRPM2, TMEM187, P2RX3, MSANTD1,
DUSP9, MYL7, SIRPB1, MZB1, PRR15L, NPIPA9, C5AR2, PCDHGA3, SLC37A3, LRRC25, SYNGAP1, COX6A2, CD300LF, ADNP2, SMPD3, SPHK1, RBM11, NIPAL2, CASQ1, MS4A13, PLAGL1, IGIP, GNRH2, P2RY8, AKAIN1,
SNCAIP, KRI1, GIPC3, OR52N2, NBPF3, PTH, TMEM229A, TAS2R31, KCNF1, BCL7A, TMEM255A, ADGRE3, CD22, CLEC20A, PXT1, DPPA3, IQGAP3, IL6, HS3ST6, NHERF4, PLD1, VN1R1, GNG13, ASGR2, PDC,
MRPL1, RASSF5, LTB4R2, GPR61, KLHL18, MED4, SLC31A2, ACTR3C, ZDHHC11B, AJM1, SH2D1B, SLC5A11, SLCO5A1, TMEM41A, SPRY4, CXCL5, ACSS3, SLC25A34, DRD2, VTCN1, ENC1, MYOM3, PRAP1, PNOC, TAS2R50,
EIF2A, TIGD3, HBA1, CCR3, PMCH, DRD5, LOXL4, ZNF114, GML, PODNL1, HRG, ZNF492, PCDH12, ALKAL1, NCR3, CMTR1, MRPL10, ZNF441, C2CD5
